Organism: Homo sapiens
Source: CytoSig, expression response to cytokine treatment

Most responsive genes, best first:
Up: EGR1, DUSP5, PTGS2, FOSL1, IER3, EGR3, MAFF, DUSP4, JUN, HBEGF, KLF10, JUNB, PHLDA1, EGR2, DUSP1, IER2, ENC1, GADD45A, TNFRSF12A, PFKFB3, SLC20A1, KLF6, BZW1, THBS1, ITGA2, SOWAHC, RHOB, EMP1, KLF4, NT5E, COQ10B, UAP1, SERPINB8, TUBB2A, ATP2B1, EDN1, SLC4A7, NRAS, ZNF281, ZFP36, KPNA4, CDKN1A, PHLDA2, ZNF267, DDX21, BCAR3, AHR, NOCT, GRPEL1, SLC7A11, CHMP2B, NAB2, NOP16, WDR43, MAK16, GTPBP4, MTHFD2, CD58, PAK1IP1, EFNB2, PSME4, SDC4, HIVEP1, TUFT1, MCL1, SPRED2, JMJD6, BRIX1, FERMT2, WWTR1, YRDC, RASA2, NDRG1, TNFAIP3, MT1X, UPP1, FOXN2, EIF3J, GPRC5A, MPP6, NUP153, MOB1A, CRY1, IRS2, HK2, TIPARP, SEC23B, SERPINE2, YTHDF3, CITED2, GNL2, CDKN2AIP, AIDA, GADD45B, SACS, GFPT1, GBE1, EZR, PPP1R15A, CSGALNACT2, ZYX, SCYL2, HOMER1, ABCE1, MYO1B, RRS1, HSPH1, RBM7, SUCO, AEN, RRP15, ABL2, PDLIM5, TAF13, RPF1, SLC25A24, KBTBD2, B3GNT2, SFXN1, TPM4, NRIP1, TRIB3, RAB5A, UGCG, YOD1, AMD1, RTN4, RAP2B, UGDH, SLC16A1, LGALSL, PTBP3, TXNDC9, EFHD2, IER5, CTNNAL1, SETX, EPAS1, CASP3, LYN, SAT1, AKIRIN1, PTPN12, ENTPD7, EIF1, TPMT, ZFP36L1, EIF2S1, ETF1, ETS1, TRAF5, NPAS2, GLS, EIF5A2, HSPA4, SERP1, C12orf29, PXDC1, PELI1, LRRFIP1, PANX1, STK39, RNGTT, CHORDC1, CLIC4, ISG20L2, SEH1L, MCMBP, EIF5B, MBD4, UBE2J1, SPEN, EIF2AK3, UTP3, CNBP, RGS2, BCL2L1, KIF5B, TMED5, HAT1, ITGAV, SLK, SNRK, FEM1B, CCNT2, CCDC59, SCML1, PPID, SPCS3, HIVEP2, DDX18, NIP7, DNAJA1, RYBP, MAP4K4, EHD1, RAI14, VEGFA, RAP1B, GTF2B, C12orf4, GNAI3, ZFAND5, ZNHIT6, BLZF1, DYNC1LI1, PNO1, PRNP, IBTK, MCFD2, IDI1, NAMPT, SLC19A2, RIPK2, TXNRD1, IFNGR1, TOP1, TMEM41B, TAB2, NUP58, TP53BP2, MEX3C, LYPLA1, RAP1GDS1, CHIC2, POLR3G, CDC42SE1, STX12, LMO7, FOXJ3, CBFB, ERO1A, NOL10, UCHL3, DDX3X, GABPB1, PDP1, C10orf88, USP12, SLC2A1, TOE1, ZC3H15, LRIF1, PTS, ATP6V1C1, CAPZA2, ARF4, GOLGA4, IL6ST, ITGB1BP1, KPNA3, PPIG, IL1RAP, SOCS6, RIF1, TIGAR, DPM1, MAPK1IP1L, GSPT1, HDAC2, WWP1, MSMO1, NEK7, CSNK1G3, MTRR, MAT2A, CAMK2N1, EOGT, PLAT, SLC38A2, CDK7, PER2, HMGCR, SLC30A1, MTDH, MMD, BARD1, TFB2M, TNFAIP1, TRIP12, NABP1, ACTB, CSRP1, SRSF7, SERTAD2, RCAN1, SLC39A14, TEX10, SPHK1, DNAJB1, HPRT1, SYNCRIP, ATP1B1, GMPS, TSC22D2, SNRPD1, ZNF143, CCNC, STK17B, ABHD5, ADO, EVI5, RNF138, SSR1, BNIP2, UBA2, DNAJC2, MAP3K14, XPO6, TUBB6, SRF, NUFIP1, BTG3, MIS12, ETNK1, SMARCA5, PFDN2, TMEM45A, DYRK2, S100A10, NOL11, SHQ1, CCT6A, SSR3, EXOSC9, SAR1B, SLC25A46, MBNL1, ITGA3, KCTD9, THUMPD2, FJX1, OSGIN2, BICD1, DEK, SRP72, ITCH, NRP1, JMJD1C, PPP1R2, MCM6, MAPKAPK2, DCP1A, ELK3, TPM1, CCNH, TICAM1, MALT1, NOP14, RCHY1, ODC1, FAM13B, PANK3, TRIB2
Down: TXNIP, ORAI3, TRAPPC6A, DNASE2, LETMD1, SLC25A6, TOP2A, ZNF358, MUTYH, LPXN, BRD8, CAMK2G, NDUFS7, SSH3, GAMT, ZNF428, BTG2, MZF1, METRN, PNPLA2, SOX12, RABAC1, C9orf16, C2orf68, SLC25A1, CKB, HCFC1R1, CARHSP1, NDUFB11, GAA, SGSM2, SPATA20, PBXIP1, LTBP3, KLHL24, ULK1, TRADD, ZNF362, GAS2L1, CD320, ERMAP, GALK1, ALAD, PSRC1, IVD, CLCN7, MACROD1, TUBG2, NUBP2, EMC10, GSTP1, TYK2, SCAP, CDK5RAP3, DNAL4, CRELD1, PEX11A, SAC3D1, CDKN2C, THYN1, METTL7A, ABCB6, MEGF8, SLC2A8, EMC9, BAD, SLC29A3, HDAC5, NADK, BOLA1, RRNAD1, TCEA2, SUN2, MZT2B, GANAB, MPST, ERF, ATP6AP1, TSC2, EPOR, CRIP2, PXMP2, ZMYM3, ARSD, MAU2, COL18A1, SEMA6C, ETFB, DDB2, MDK, TMEM80, DECR2, IL11RA, LGALS3BP, B3GAT3, UNC119, KAT8, POLL, CUEDC2, IFI6, CRLF1, NR2F6, MAN1B1, THAP3, NUCB1, RFNG, GSTZ1, ZMAT5, MSRB2, DCXR, KDM4A, FOXRED2, EZH1, CCS, PRR14, NOTCH1, BRD3, ZCCHC24, KPTN, ZNF219, RRAS, CTSA, E4F1, FKBP8, ZNF444, DDIT4, FAM3A, MOSPD3, LMF2, THBS3, IL17RC, DVL2, RECQL5, STAT2, GLG1, MED25, MEGF9, LAMP1, DGCR6L, ACAD10, P4HTM, CDK10, ARSA, NAGLU, PMM1, MAPKAPK5-AS1

Cytokine: EGF